# isoflupredone

Organism: Homo sapiens
Source: Harmonizome dataset LINCS L1000 CMAP Chemical Perturbation Consensus Signatures
Set type: small molecule perturbation
Association: gene-small molecule associations by differential expression of gene following small molecule perturbation
Measurement: gene expression by L1000 assay

Increased expression (13):
- SLC5A6 (solute carrier family 5 member 6)
- ZNF587 (zinc finger protein 587)
- DFFA (DNA fragmentation factor subunit alpha)
- TTC39A (tetratricopeptide repeat domain 39A)
- HIC2 (HIC ZBTB transcriptional repressor 2)
- TBP (TATA-box binding protein)
- ANXA9 (annexin A9)
- SLC12A7 (solute carrier family 12 member 7)
- ZNF586 (zinc finger protein 586)
- NDUFS6 (NADH:ubiquinone oxidoreductase subunit S6)
- CORO1A (coronin 1A)
- ZDHHC11 (zDHHC palmitoyltransferase 11)
- TPPP3 (tubulin polymerization promoting protein family member 3)

Decreased expression (9):
- STUB1 (STIP1 homology and U-box containing protein 1)
- HBE1 (hemoglobin subunit epsilon 1)
- PCNA (proliferating cell nuclear antigen)
- KCNJ6 (potassium inwardly rectifying channel subfamily J member 6)
- IARS2 (isoleucyl-tRNA synthetase 2, mitochondrial)
- UBE2I (ubiquitin conjugating enzyme E2 I)
- RASA1 (RAS p21 protein activator 1)
- EPHB2 (EPH receptor B2)
- CCNB1 (cyclin B1)
